Organism: Homo sapiens
Source: Harmonizome dataset NIBR DRUG-seq U2OS MoA Box Gene Expression Profiles
Set type: drug perturbation
Association: gene-drug perturbation associations by differential expression of gene following drug perturbation
Measurement: gene expression by RNA-seq

Increased expression (4):
- PQBP1 (polyglutamine binding protein 1)
- RPL35 (ribosomal protein L35)
- NDUFB7 (NADH:ubiquinone oxidoreductase subunit B7)
- DAD1 (defender against cell death 1)

Gene set: AB-27-LS15_0.1uM
Dose=0.1uM, bisindolylmaleimide VIII, Protein Kinase C (PKC) Inhibitors;Non-Steroidal Antiinflammatory Drugs targeting CAMK2D, PRKCA (Novartis, 2403)
Link: https://pubchem.ncbi.nlm.nih.gov/compound/2403
